BRD-K78659596_MLN2238_HEC108_6.0_h_10.0_um
Homo sapiens, Harmonizome dataset LINCS L1000 CMAP Signatures of Differentially Expressed Genes for Small Molecules

Set type: small molecule perturbation
Association: gene-small molecule associations by differential expression of gene following small molecule perturbation
Measurement: gene expression by L1000 assay

Increased expression (66):
- HSPD1 (heat shock protein family D (Hsp60) member 1)
- SPP1 (secreted phosphoprotein 1)
- WARS1 (tryptophanyl-tRNA synthetase 1)
- ASAP2 (ArfGAP with SH3 domain, ankyrin repeat and PH domain 2)
- SERPINE1 (serpin family E member 1)
- RRP12 (ribosomal RNA processing 12 homolog)
- ELN (elastin)
- RSRC2 (arginine and serine rich coiled-coil 2)
- MSX1 (msh homeobox 1)
- MARCHF6 (membrane associated ring-CH-type finger 6)
- CDKN1A (cyclin dependent kinase inhibitor 1A)
- PLEKHM1 (pleckstrin homology and RUN domain containing M1)
- POPDC3 (popeye domain cAMP effector 3)
- ASNS (asparagine synthetase (glutamine-hydrolyzing))
- HSPH1 (heat shock protein family H (Hsp110) member 1)
- HSP90AB1 (heat shock protein 90 alpha family class B member 1)
- TARS1 (threonyl-tRNA synthetase 1)
- SNX11 (sorting nexin 11)
- ALDH1A1 (aldehyde dehydrogenase 1 family member A1)
- HLA-DQA1 (major histocompatibility complex, class II, DQ alpha 1)
- IFRD1 (interferon related developmental regulator 1)
- NEB (nebulin)
- EAF2 (ELL associated factor 2)
- MYBPC1 (myosin binding protein C1)
- CADM1 (cell adhesion molecule 1)
- AKR1C2 (aldo-keto reductase family 1 member C2)
- GADD45B (growth arrest and DNA damage inducible beta)
- FHL2 (four and a half LIM domains 2)
- MOXD1 (monooxygenase DBH like 1)
- JUNB (JunB proto-oncogene, AP-1 transcription factor subunit)
- KRT6A (keratin 6A)
- SLC7A11 (solute carrier family 7 member 11)
- MYH10 (myosin heavy chain 10)
- TXNRD1 (thioredoxin reductase 1)
- XBP1 (X-box binding protein 1)
- DNAJA1 (DnaJ heat shock protein family (Hsp40) member A1)
- MMP12 (matrix metallopeptidase 12)
- ZNF451 (zinc finger protein 451)
- KLK6 (kallikrein related peptidase 6)
- NIBAN1 (niban apoptosis regulator 1)
- AIM2 (absent in melanoma 2)
- GADD45A (growth arrest and DNA damage inducible alpha)
- MTUS1 (microtubule associated scaffold protein 1)
- 1060P11.3
- ARHGEF2 (Rho/Rac guanine nucleotide exchange factor 2)
- HMOX1 (heme oxygenase 1)
- GCLM (glutamate-cysteine ligase modifier subunit)
- HSPA8 (heat shock protein family A (Hsp70) member 8)
- DNAJB1 (DnaJ heat shock protein family (Hsp40) member B1)
- RAE1 (ribonucleic acid export 1)
- UPF1 (UPF1 RNA helicase and ATPase)
- BHLHE41 (basic helix-loop-helix family member e41)
- C1QA (complement C1q A chain)
- ZNF473 (zinc finger protein 473)
- RIOK3 (RIO kinase 3)
- ZNF394 (zinc finger protein 394)
- POU2AF1 (POU class 2 homeobox associating factor 1)
- DDIT3 (DNA damage inducible transcript 3)
- HERPUD1 (homocysteine inducible ER protein with ubiquitin like domain 1)
- AKR1C3 (aldo-keto reductase family 1 member C3)
- AKR1C1 (aldo-keto reductase family 1 member C1)
- MLLT11 (MLLT11 transcription factor 7 cofactor)
- MAFF (MAF bZIP transcription factor F)
- IL1R2 (interleukin 1 receptor type 2)
- PPP1R15A (protein phosphatase 1 regulatory subunit 15A)
- HSPA6 (heat shock protein family A (Hsp70) member 6)

Decreased expression (89):
- CCNB2 (cyclin B2)
- SELENBP1 (selenium binding protein 1)
- LSM5 (LSM5 homolog, U6 small nuclear RNA and mRNA degradation associated)
- PGAM1 (phosphoglycerate mutase 1)
- ALOX5 (arachidonate 5-lipoxygenase)
- SMAD3 (SMAD family member 3)
- RAP2C (RAP2C, member of RAS oncogene family)
- CCND2 (cyclin D2)
- EMP3 (epithelial membrane protein 3 (MAM blood group))
- RBPMS (RNA binding protein, mRNA processing factor)
- RARRES1 (retinoic acid receptor responder 1)
- HGF (hepatocyte growth factor)
- RBM47 (RNA binding motif protein 47)
- ADD3 (adducin 3)
- GNG11 (G protein subunit gamma 11)
- IFITM2 (interferon induced transmembrane protein 2)
- SLC2A3 (solute carrier family 2 member 3)
- LAMB1 (laminin subunit beta 1)
- IGFBP3 (insulin like growth factor binding protein 3)
- TOP2A (DNA topoisomerase II alpha)
- ARL6IP1 (ARL6 interacting reticulophagy regulator 1)
- THY1 (Thy-1 cell surface antigen)
- CCNF (cyclin F)
- TFPI (tissue factor pathway inhibitor)
- CXADR (CXADR cell adhesion molecule)
- HOXA10 (homeobox A10)
- CBX5 (chromobox 5)
- EGR3 (early growth response 3)
- IFITM3 (interferon induced transmembrane protein 3)
- NEK2 (NIMA related kinase 2)
- PTMA (prothymosin alpha)
- ZBTB18 (zinc finger and BTB domain containing 18)
- NPY1R (neuropeptide Y receptor Y1)
- PCCA (propionyl-CoA carboxylase subunit alpha)
- UBE2C (ubiquitin conjugating enzyme E2 C)
- DDX17 (DEAD-box helicase 17)
- H4C3 (H4 clustered histone 3)
- PTPRC (protein tyrosine phosphatase receptor type C)
- ATP6V1D (ATPase H+ transporting V1 subunit D)
- PROM1 (prominin 1)
- S100A10 (S100 calcium binding protein A10)
- PLAAT3 (phospholipase A and acyltransferase 3)
- LUC7L3 (LUC7 like 3 pre-mRNA splicing factor)
- SH3BGRL (SH3 domain binding glutamate rich protein like)
- CDC25B (cell division cycle 25B)
- APMAP (adipocyte plasma membrane associated protein)
- LTB (lymphotoxin beta)
- KRT1 (keratin 1)
- CITED2 (Cbp/p300 interacting transactivator with ED-rich tail 2)
- H2BC5 (H2B clustered histone 5)
- SUV39H1 (SUV39H1 histone lysine methyltransferase)
- H2BC12 (H2B clustered histone 12)
- S100A8 (S100 calcium binding protein A8)
- TSPAN4 (tetraspanin 4)
- MAN1A1 (mannosidase alpha class 1A member 1)
- SFRP1 (secreted frizzled related protein 1)
- ADIRF (adipogenesis regulatory factor)
- B3GNT1
- NUDT1 (nudix hydrolase 1)
- CAV1 (caveolin 1)
- CYP3A5 (cytochrome P450 family 3 subfamily A member 5)
- SLC1A1 (solute carrier family 1 member 1)
- ACAT1 (acetyl-CoA acetyltransferase 1)
- PTGER2 (prostaglandin E receptor 2)
- ERBB2 (erb-b2 receptor tyrosine kinase 2)
- EFHD1 (EF-hand domain family member D1)
- CRIP2 (cysteine rich protein 2)
- PBLD (phenazine biosynthesis like protein domain containing)
- NPC2 (NPC intracellular cholesterol transporter 2)
- SCAND1 (SCAN domain containing 1)
- TMEM45A (transmembrane protein 45A)
- CTSC (cathepsin C)
- RAMP1 (receptor activity modifying protein 1)
- CXCL12 (C-X-C motif chemokine ligand 12)
- KIAA0485
- FAM162A (family with sequence similarity 162 member A)
- MRPL57 (mitochondrial ribosomal protein L57)
- IFITM1 (interferon induced transmembrane protein 1)
- ELOVL6 (ELOVL fatty acid elongase 6)
- ASPH (aspartate beta-hydroxylase)
- LIN28A (lin-28 RNA binding posttranscriptional regulator A)
- CARHSP1 (calcium regulated heat stable protein 1)
- PTGER3 (prostaglandin E receptor 3)
- TSPAN12 (tetraspanin 12)
- KANK2 (KN motif and ankyrin repeat domains 2)
- STMN1 (stathmin 1)
- ISG15 (ISG15 ubiquitin like modifier)
- GSTM3 (glutathione S-transferase mu 3)
- AREG (amphiregulin)
